Organism: Homo sapiens
Source: Enrichr library LINCS L1000 Chem Pert
Set type: genes differentially expressed after treatment with a drug or compound
Resource: https://clue.io/

Up-regulated or higher (3):
- DECR2 (2,4-dienoyl-CoA reductase 2)
- LAMB4 (laminin subunit beta 4)
- DNTTIP2 (deoxynucleotidyltransferase terminal interacting protein 2)

Down-regulated or lower (14):
- WNT7A (Wnt family member 7A)
- CACNA1I (calcium voltage-gated channel subunit alpha1 I)
- PHC1 (polyhomeotic homolog 1)
- ACTL7A (actin like 7A)
- CASP1 (caspase 1)
- IL22RA1 (interleukin 22 receptor subunit alpha 1)
- OXA1L (OXA1L mitochondrial inner membrane insertase)
- PKLR (pyruvate kinase L/R)
- WSB2 (WD repeat and SOCS box containing 2)
- NOX1 (NADPH oxidase 1)
- ATAD2 (ATPase family AAA domain containing 2)
- RPA1 (replication protein A1)
- BBS7 (Bardet-Biedl syndrome 7)
- DICER1 (dicer 1, ribonuclease III)

Set: CPC012 VCAP 24H-BRD-K63954456-10.0
